Organism: Homo sapiens
Source: Harmonizome dataset CM4AI KOLF21J CRISPRi Gene Perturbation Atlas
Set type: gene perturbation
Association: gene-gene perturbation associations by differential expression of gene A following perturbation of gene B
Measurement: gene expression by RNA-seq

Increased expression (245):
PKDREJ, TAFA3, TFEB, EGFLAM, SQOR, MESP1, GGN, BCAS1, CFAP47, NLRP10, DIRAS2, MUCL3, NOTUM, FLRT3, DRC5, SCIN, CYSRT1, SLC14A2, CYP4A22, FOXP2, CYP2E1, PRELP, AZGP1, SERPINE1, MBLAC1,
UGT1A8, GLUD2, CABP4, DNAJC5B, CARD18, NPAP1, VTN, C1orf52, SLC22A9, CHRNG, AP5S1, HEATR9, CD160, KIAA2012, C8orf74, KYNU, ATOH8, AVP, JCHAIN, ASGR2, KLLN, TMEM39A, SPAG6, CX3CR1, C16orf86,
C8orf48, CXorf65, CCDC62, KCNJ5, DIRAS3, NUGGC, MYOM2, PECAM1, KCNRG, LHX1, OR11H4, CSNK2A2IP, LOC112694756, GIPC3, ZNF74, ANKRD36B, OTOF, AVPR1B, GPX5, CEACAM5, SLC2A5, MUSTN1, SPATA46, MPIG6B, LITAFD,
CIMAP1C, NOTCH2NLB, TMT1B, LOC124900467, H4C15, GREP1, H3-7, MEIOSIN, H2AC1, COL3A1, WNT16, DOK2, MEOX2, MFSD2B, BBS5, FAM3D, WEE2, PDILT, TSSK6, NDRG1, CFHR5, UPK3B, MTMR1, TACSTD2, LY6H,
OSTN, SAMD15, PTH, C7, TACR2, TOM1, C1QL2, SLC45A2, GDF10, INHBC, CCDC83, IL12A, THTPA, CRYBB2, NOX1, RTBDN, KLF4, GOLGA6A, ITSN2, CGB7, AMIGO1, EXTL1, IGFBP1, GNG8, KCNC2,
KRT17, APOH, FNDC1, GFI1B, CCL21, SOWAHD, C22orf42, C2CD4B, LMOD3, IDI2, ORM2, FAIM2, ERVV-1, KLHDC4, LMX1A, FKBP1C, TTC22, TAGAP, MORN5, NT5DC4, TAF9B, COL17A1, SERPINA5, ZCCHC12, NTF3,
CHRNA6, SPEF1, RBM24, TEX29, LIN52, PRAP1, FXYD3, GALP, ABCD2, IFITM10, ICAM2, ASCL2, OPN1SW, FCRLB, FOXP3, TMPRSS15, MMP12, GABRG1, FRMPD1, GALNT15, RHAG, SOST, MEIG1, VTCN1, PLGLB2,
HRG, TSKS, GPR78, FBXL4, PPM1G, SERPINB6, USP30, WFDC2, ANAPC11, FAT4, ZNF22, MEN1, CCNT1, HCN2, ATP8A1, TMEFF1, BGLAP, H4C13, LCP1, ABCG8, OGDHL, AIG1, APLP1, DENND2B, LMNB2,
SCAP, NGEF, PPP2R5B, PMP22, SCRG1, NDUFAF6, HSD3B7, FGFR1OP2, ZCCHC10, CAV3, PHF10, TMED1, CCSAP, FSTL4, FCF1, ATP1B3, SPTBN2, GRM4, CNOT7, DPY19L4, AFF1, AGAP3, TMEM268, RSPRY1, CSK,
OSBPL6, SRD5A3, CLCN6, AGO3, MTG2, FEM1C, ZNF546, PRKD3, PROCA1, COX7A2L, CCDC15, KIF14, APPL1, SULT1A1, FBXO41, ZNF865, CDA, MRE11, TRIM17, BCL2L11

Decreased expression (115):
- PAMR1 (peptidase domain containing associated with muscle regeneration 1)
- PCDHA9 (protocadherin alpha 9)
- KCNE3 (potassium voltage-gated channel subfamily E regulatory subunit 3)
- MUC4 (mucin 4, cell surface associated)
- OTOGL (otogelin like)
- SFT2D3 (SFT2 domain containing 3)
- ASB16 (ankyrin repeat and SOCS box containing 16)
- LRRC75B (leucine rich repeat containing 75B)
- ACTG2 (actin gamma 2, smooth muscle)
- DHDH (dihydrodiol dehydrogenase)
- TCF15 (transcription factor 15)
- NPIPA2 (nuclear pore complex interacting protein family member A2)
- NOD2 (nucleotide binding oligomerization domain containing 2)
- LITAF (lipopolysaccharide induced TNF factor)
- NCCRP1 (NCCRP1, F-box associated domain containing)
- EPHB4 (EPH receptor B4)
- CLCF1 (cardiotrophin like cytokine factor 1)
- BTBD18 (BTB domain containing 18)
- IFI27 (interferon alpha inducible protein 27)
- DBP (D-box binding PAR bZIP transcription factor)
- ZFP36 (ZFP36 zinc finger CCCH-type)
- WNT5B (Wnt family member 5B)
- LRRC63 (leucine rich repeat containing 63)
- DGAT2L6 (diacylglycerol O-acyltransferase 2 like 6)
- LIPT2-AS1 (LIPT2 antisense RNA 1)
- NFIC (nuclear factor I C)
- DUSP9 (dual specificity phosphatase 9)
- F8 (coagulation factor VIII)
- ZNF777 (zinc finger protein 777)
- NHLRC1 (NHL repeat containing E3 ubiquitin protein ligase 1)
- PRH1-TAS2R14 (PRH1-TAS2R14 readthrough)
- ICOSLG (inducible T cell costimulator ligand)
- PANX2 (pannexin 2)
- PRB2 (proline rich protein BstNI subfamily 2)
- RNPEPL1 (arginyl aminopeptidase like 1)
- SLC5A8 (solute carrier family 5 member 8)
- AKAP14 (A-kinase anchoring protein 14)
- LRRTM1 (leucine rich repeat transmembrane neuronal 1)
- PELI3 (pellino E3 ubiquitin protein ligase family member 3)
- NXPH4 (neurexophilin 4)
- TMEM278 (transmembrane protein 278)
- SLC11A1 (solute carrier family 11 member 1)
- APOB (apolipoprotein B)
- HSF1 (heat shock transcription factor 1)
- RORC (RAR related orphan receptor C)
- TTC24 (tetratricopeptide repeat domain 24)
- HEG1 (heart development protein with EGF like domains 1)
- KIF4A (kinesin family member 4A)
- CDHR4 (cadherin related family member 4)
- ZDHHC11B (zDHHC palmitoyltransferase 11B (putative))
- HSD17B1 (hydroxysteroid 17-beta dehydrogenase 1)
- SLC2A9 (solute carrier family 2 member 9)
- NOX3 (NADPH oxidase 3)
- DDX25 (DEAD-box helicase 25)
- SERP2 (stress associated endoplasmic reticulum protein family member 2)
- ZNG1A (Zn regulated GTPase metalloprotein activator 1A)
- POLR2H (RNA polymerase II, I and III subunit H)
- XXYLT1 (xyloside xylosyltransferase 1)
- ZSCAN1 (zinc finger and SCAN domain containing 1)
- FMNL1 (formin like 1)
- CDK6 (cyclin dependent kinase 6)
- RFK (riboflavin kinase)
- UBE3C (ubiquitin protein ligase E3C)
- UBQLN1 (ubiquilin 1)
- ACLY (ATP citrate lyase)
- GPC5 (glypican 5)
- TMEM92 (transmembrane protein 92)
- VKORC1L1 (vitamin K epoxide reductase complex subunit 1L1)
- SRCIN1 (SRC kinase signaling inhibitor 1)
- LRRC4B (leucine rich repeat containing 4B)
- NECTIN2 (nectin cell adhesion molecule 2)
- VASN (vasorin)
- KIAA1549L (KIAA1549 like)
- DUS3L (dihydrouridine synthase 3 like)
- OGFRL1 (opioid growth factor receptor like 1)
- KCNJ12 (potassium inwardly rectifying channel subfamily J member 12)
- HPGD (15-hydroxyprostaglandin dehydrogenase)
- PEX12 (peroxisomal biogenesis factor 12)
- PHF19 (PHD finger protein 19)
- ANAPC5 (anaphase promoting complex subunit 5)
- SNX15 (sorting nexin 15)
- INO80D (INO80 complex subunit D)
- TRIM69 (tripartite motif containing 69)
- CBX4 (chromobox 4)
- BFAR (bifunctional apoptosis regulator)
- MANSC1 (MANSC domain containing 1)
- PPP2R3C (protein phosphatase 2 regulatory subunit B''gamma)
- COL5A2 (collagen type V alpha 2 chain)
- PURG (purine rich element binding protein G)
- PPARG (peroxisome proliferator activated receptor gamma)
- AOPEP (aminopeptidase O (putative))
- SLC27A5 (solute carrier family 27 member 5)
- GCN1 (GCN1 activator of EIF2AK4)
- KDM6B (lysine demethylase 6B)
- TRHDE (thyrotropin releasing hormone degrading enzyme)
- MYL12A (myosin light chain 12A)
- RANBP2 (RAN binding protein 2)
- CBS (cystathionine beta-synthase)
- NAA50 (N-alpha-acetyltransferase 50, NatE catalytic subunit)
- DNAL1 (dynein axonemal light chain 1)
- ZNF496 (zinc finger protein 496)
- OSBP2 (oxysterol binding protein 2)
- KLHL11 (kelch like family member 11)
- RBM3 (RNA binding motif protein 3)
- TRIP12 (thyroid hormone receptor interactor 12)
- BTBD6 (BTB domain containing 6)
- DUSP4 (dual specificity phosphatase 4)
- DIPK2A (divergent protein kinase domain 2A)
- AJAP1 (adherens junctions associated protein 1)
- COX16 (cytochrome c oxidase assembly factor COX16)
- OSGEP (O-sialoglycoprotein endopeptidase)
- PLAC8L1 (PLAC8 like 1)
- TAF3 (TATA-box binding protein associated factor 3)
- TEX10 (testis expressed 10)
- HOMER1 (homer scaffold protein 1)

Gene set: PPFIA4
protein tyrosine phosphatase, receptor type, f polypeptide (PTPRF), interacting protein (liprin), alpha 4. PPFIA4, or liprin-alpha-4, belongs to the liprin-alpha gene family. See liprin-alpha-1 (LIP1, or PPFIA1; MIM 611054) for background on liprins.[supplied by OMIM, Mar 2008] (NCBI Entrez Gene Database, 8497)
